Gene list: Neisseria gonorrhoeae_human_peripheral blood mononuclear cells (PBMC)_GDS1646_microbe:171
Species: Homo sapiens
Database: Enrichr library Microbe Perturbations from GEO
Study: GDS1646
Set type: genes differentially expressed after infection
Resource: http://www.ncbi.nlm.nih.gov/geo/

Up-regulated or higher (413):
ABCE1, ABHD3, ACADVL, ACTR3, ADO, AMD1, ANP32E, AP1G2, ARFGAP3, ARGLU1, ARL6IP1, ARL6IP5, ARL8B, ARMC1, ARPC2, ARPC3, ATP11B, ATP1A1, ATP5F1E, ATP5IF1, ATP5ME, ATP5MF, ATP5PB, ATP5PF, ATP5PO,
BATF, BCL2A1, BIRC2, BIRC3, BNIP2, BOLA2, BTAF1, BTF3, BTG1, BZW1, C11orf58, C19orf53, C1GALT1C1, C1QBP, CAPZA1, CBX3, CCDC59, CCL3, CCL4, CCNC, CCR7, CCT2, CCT3, CCT6A, CD69,
CD83, CDC50A, CDKN1B, CHCHD2, CHORDC1, CIB1, CLDND1, CLEC2D, CMPK1, CNBP, CNIH1, CNIH4, COPS5, COX4I1, COX6B1, COX6C, COX7A2, COX7B, COXFA4, CREM, CRIP1, CRTAM, CRY1, CSDE1, CSF2,
CTDNEP1, CXCL10, CXCL8, CXCL9, CXCR4, CYAT1, CYCS, CYTIP, DAD1, DAZAP1, DCK, DDX21, DDX39A, DDX3X, DDX3Y, DDX47, DEK, DLD, DNAJA1, DNMT1, DPM1, DUSP2, DUSP4, DUSP5, DYNLT1,
EDF1, EED, EEF1B2, EEF1D, EGR2, EID1, EIF1AY, EIF1B, EIF3A, EIF3D, EIF3M, EIF4A2, EIF4G2, EIF5, ELOC, ENTPD1, ENY2, ERH, EVI2A, EXOSC8, FABP5, FAM3C, FKBP3, FLNA, FTL,
G3BP1, GBP1, GBP2, GHITM, GIMAP6, GNG10, GNG5, GOLGA8A, GOLPH3, GPR171, GPR183, GPR65, GPX4, GSTO1, GSTP1, GTF2B, GTF2IP1, GZMB, H2AZ1, HAT1, HDGFL3, HIF1A, HIGD1A, HIGD2A, HINT1,
HLA-DRA, HLA-G, HLA-J, HMGB2, HMGN1, HNRNPA1L2, HNRNPA2B1, HNRNPC, HNRNPH1, HNRNPK, HOPX, HSBP1, HSP90AB1, HSPA5, HSPA8, HSPA9, HSPE1, ICOS, ID2, IER3, IER5, IFNG, IL1B, ILF2, IMPA1,
IRF1, ISOC1, KLF10, KPNA2, LAMTOR5, LAP3, LGALS1, LRRC8D, LSM8, LYPLA1, MAD2L1, MAL, MAN2B1, MAP3K8, MARCHF7, MAT2B, MATR3, MEX3C, MIF, MIR21, MMD, MORF4L2, MTHFD1, MTHFD2, MYL12A,
MYL6, MZT2A, MZT2B, NAMPT, NAP1L1, NAP1L4, NDUFA1, NDUFB1, NDUFB3, NDUFB5, NDUFB6, NDUFB8, NDUFV2, NECAP2, NEDD8, NEK7, NFIL3, NFKB1, NFKBIA, NKG7, NMI, NPIPB5, NPTN, NR3C1, NR4A2,
OAZ1, ODC1, PABPC3, PABPC4, PARK7, PCNP, PDIA3, PDIA6, PFDN4, PFDN5, PFKFB3, PFKP, PGAM1, PGK1, PJA2, PKM, PLAAT4, PLSCR1, PNRC1, POLR2K, POMP, PPIB, PPP1R14B, PPP1R16B, PPP2CA,
PRDX1, PRKAR1A, PRKD3, PRMT1, PSMA1, PSMA3, PSMA4, PSMA6, PSMA7, PSMB3, PSMB6, PSMC6, PTGER4, PTGES3, PTP4A2, PTPRC, RACK1, RAD21, RAN, RAP1A, RAP1B, RASGRP1, RBM39, RBM7, RBPJ,
RBX1, RGCC, RGPD8, RGS1, RGS16, RLIM, RNF11, RPL11, RPL13, RPL13AP6, RPL14, RPL15, RPL18, RPL18AP3, RPL23, RPL24, RPL26, RPL26L1, RPL27, RPL29, RPL35, RPL35A, RPL36A, RPL36AL, RPL37,
RPL4, RPL5, RPL6, RPL7, RPLP0P6, RPLP1, RPLP2, RPS13, RPS14, RPS14P3, RPS16, RPS2, RPS25, RPS26, RPS3, RPS4Y1, RPS5, RPS8, RRS1, RSL24D1, S100A4, SACM1L, SAMSN1, SDC4, SDCBP,
SEC31B, SEC61B, SEC61G, SELENOF, SELENOT, SERPINB9, SF3B5, SFPQ, SFXN1, SINHCAF, SLC25A46, SLC38A2, SLC39A6, SLIRP, SMG1P5, SMNDC1, SMS, SNRPB2, SNRPD1, SNRPD2, SNRPD3, SNRPE, SNRPF, SNRPG, SNX10,
SRGN, SRP19, SRP9, SRSF2, SRSF3, SRSF7, STAG2, STAT4, STK26, SUB1, SUMO1, TAB2, TALDO1, TANK, TAP1, TASOR2, TBCA, TCERG1, TFRC, TIMCC, TMED2, TMEM123, TMEM131, TMEM135, TMSB4X,
TMX1, TNF, TNFAIP3, TNFAIP8, TNFRSF1B, TNFRSF9, TNFSF10, TNIP1, TOP2B, TRA2B, TRAF1, TRBC1, TRIP12, TRMT5, TVP23B, TXN, UBA2, UBA3, UBE2D3, UBE2Z, UBL5, UQCR11, UQCRB, UQCRC2, UQCRQ,
VBP1, VCPKMT, WIPF1, XCL1, XCL2, XPO1, YTHDF3, YWHAZ, YY1, ZBED2, ZBTB35, ZC3H7A, ZNF267

Down-regulated or lower (187):
SASH3, RPL22, TUBA1A, LDHA, IL10RA, IARS1, SLC25A5, EVL, HLA-DRB5, RPN2, CD63, ACTG1, NHERF1, SEPTIN9, UQCR10, ZC3HAV1, RPL41, ITGB2, ERP29, RPL12, CDC25B, LBH, TUBA1B, MCM3, RPL39,
ANXA11, PRR13, RPS27A, IFITM2, VDAC2, FTH1P5, CCL5, SET, PCLAF, TMA7, PRKCH, CSNK2B, CAPN2, NDUFAB1, MCM6, SEPHS2, RPL10A, B2M, PTMA, RPL32, CST7, HLA-A, PFN1, NUCLEOLIN, RPS11,
RPL27A, RNASE2, ACTN4, IGK, HSPA1A, RPL23A, RPS29, TPT1, NACA, CS, PVRIG, RPS18, PARG, TXNIP, TMSB10, NDUFA9, CALM1, RAC1, TARP, HMGB1, ARHGDIB, GTF3A, RPL34, RRM2, HMGN2,
NBPF15, TRAJ17, GYG1, TMEM59, KLRB1, BTN3A2, GABARAPL2, NELL2, EEF1A1P9, FOLR1, CD3D, HNRNPA1P10, VIM, LASP1, RPL19, CCR5, APEX1, CD52, RPS24, DTL, RPLP0, ARPC1B, TRDV3, ATP1B3, GNLY,
ANP32B, GZMK, RPS17, LPXN, HPCAL1, C11ORF48, ATP5PD, PPT1, RPS27, PIK3CD, TRAC, PRKACB, HMGN3, RPL17, CCND3, IL2RB, S100A10, SRP14, RPS4X, RPL37A, NOP53, CD96, PABPC1, RPL36, RPSA,
PNP, CLC, ACAT1, LCK, ATP5MJ, UQCRH, RPS6, TRGC2, NPM1, RPL21, RPL3, ENO1, GLO1, UQCRFS1, AKR1B1, SORL1, CISH, EIF3L, GAPDH, RPS19, TUBA1C, ACTB, LEPROTL1, HUWE1, IER2,
LGALS3, REXO2, THYN1, KLRK1, RPS20, CD3E, LDHB, HLA-C, UBB, CARHSP1, ZCCHC8, PPIA, RPL30, EEF1A1, H3P6, TYMS, RPS23, CD2, RAC2, CFL1, SPCS1, GIMAP4, RPL7A, RCBTB2, CD99,
PSMG2, ANXA2, GNAS, CD53, RPL13A, LAPTM5, PRF1, ALDOA, ARHGEF18, RPS15, ALOX5AP, PPP1CC
